# Changes Caused Kras Mcf-10A GSE128388 3

Organism: Homo sapiens
Source: Enrichr library RNAseq Automatic GEO Signatures Human
Set type: genes differentially expressed between conditions of a GEO RNA-seq study

Up-regulated or higher (250):
AC004057.1, ADAM19, ANPEP, ANTXR2, ANXA5, ARFGAP1, ARFGAP2, ARHGEF18, ARHGEF2, ARL4C, ATAD3A, BCAR3, BCR, BHLHE40, BMAL1, BOP1, BRD9, CARD10, CAVIN1, CCT2, CDK6, CELF1, CGAS, CHTF18, CIP2A,
CLIC1, CLTB, COL17A1, COL4A1, COL4A2, COLGALT1, COPS3, CTNNB1, DAPK3, DCBLD2, DDX23, DHRS3, DLC1, DNAJC9, DNMT1, DPP9, DTL, DUS3L, DUSP7, DVL1, E2F7, EFHD2, EHD1, EIF4H, ENC1,
EPHA2, EPHB4, ERF, ETS1, F3, FAM110C, FANCA, FAT1, FJX1, FOXM1, FPGS, FRMD6, FSCN1, FURIN, GIPC1, GJB3, GNA11, GPAT2, GSR, H1-2, H1-4, H1-5, H2AC11, H2AC13, H2AC14,
H2AC16, H2AC17, H2AC19, H2AC20, H2AC6, H2AC7, H2BC10, H2BC11, H2BC12L, H2BC15, H2BC17, H2BC8, H2BC9, H3C1, H3C10, H3C13, H3C14, H3C15, H3C2, H3C3, H3C7, H3C8, H4C11, H4C15, H4C16,
H4C2, H4C3, H4C4, H4C5, H4C8, HAUS5, HDAC7, HMGA1, HPS6, HS3ST3A1, HSF1, HSP90AB2P, HSPA1B, IL1A, INTS1, IRAK1, IRF2BPL, IRX4, JAG1, JUN, KIFC3, KIRREL1, KRT5, KRT6B, LAMB3,
LASP1, LCP1, LDLR, LIMA1, LLGL1, LMNA, LMNB1, LMNB2, LPCAT1, LRATD2, LRRC8C, LTBP1, MAP3K9, MAP4K4, MAP7D1, MBOAT2, MCM2, MMP14, MSN, MTRNR2L1, MTRNR2L10, MTRNR2L11, MTRNR2L4, MTRNR2L6, MVD,
MYBL2, MYO10, NACC1, NAV3, NCAPD2, NCAPH2, NEMP2, NET1, NIBAN2, NOC2L, NOCT, NOL6, NRIP1, NRSN1, NSUN2, OGFR, OTULIN, P3H2, PAIP1, PGAM5, PHLDA1, PIM1, PITPNM1, PKP3, PLAU,
PLEK2, PLLP, PLXNA1, PLXNA2, POLD1, POLG, PPIB, PPP6R1, PROSER2, PSMC3, PSMD13, PTGFRN, PTPRK, PYGB, RABL6, RANBP6, RANGAP1, RBM42, RCC1L, RECQL4, RETSAT, RIMBP3C, RNF168, RP1-34B20.21, RP11-371A22.1,
RPS6KA4, SACK1A, SACK1H, SBNO2, SDF4, SEMA7A, SERPINE2, SH2D3A, SLC2A1, SLC39A7, SLC52A2, SLC7A11, SOX4, SPC24, SPHK1, SRXN1, STK11, TACC1, TARS1, TCF19, TFPI2, TGFA, TGFBI, TINAGL1, TMBIM1,
TNFRSF10A, TONSL, TOR4A, TRIM28, TRIML2, TRIP13, TUBA4A, TUBB, TUBB3, TXNDC5, TXNRD1, U2AF2, UBA2, UHRF1, USF1, USF2, VASP, VPS51, WDR62, WDR74, WNT9A, ZNF324, ZNF544, ZNF584, ZNF622

Down-regulated or lower (250):
KRTCAP2, TMEM79, AP000769.1, PRICKLE4, PIK3CB, TARBP1, PCSK5, MTIF3, RAB11B, NOB1, TIMP2, CMC1, UBXN11, PHGDH, CHMP4B, AUTS2, TPM2, PAQR6, WBP2, GCLC, PPIC, UBE2B, SMG7, MT-ATP6, HNRNPH3,
ZNF354C, FTL, ZKSCAN8, RAD50, BNIP3L, TIMM8A, SRP14, LSMEM2, PCBD1, EGR1, STX16, GOLGB1, NDUFAF3, NEK9, CXCL16, UQCRQ, OCIAD1, POLR1C, PLCG2, PNRC1, WSB1, GABARAPL2, SRRM2, CAPZB, BEX3,
RP11-2C24.9, MBTPS2, MEA1, CTSD, SEC63, VPS35L, ATP5IF1, GNPAT, CLDN7, EIF1, PDCD4, MAP1B, CHMP3, TRAPPC1, TAF12, PABPC1L, RAB3D, NOTCH3, NUPR1, IFI27L2, MCMDC2, SORT1, SUZ12, MAP1LC3B, ZNF493,
LCMT2, RPL17-C18orf32, HYPK, NACA, ATIC, PABPC1, TXNIP, HDDC2, PHYKPL, TOP1, COPS6, CSTA, ABLIM3, VPS26A, MRPL43, CDC16, ACOT13, LDLRAD2, OSBP, MT-CO2, COX5B, LLNLF-173C4.2, CYFIP2, ZMAT3, MRTFB,
PLBD2, RPL36A, ANP32B, FUS, HEXIM1, ADIRF, PPDPF, APOBEC3C, HINT1, PITPNB, SPCS1, ALDH1L2, HTRA1, CAMK2D, GATAD2B, DDX42, RNASEK-C17orf49, TMEM258, RERE, EFNA1, TSTD1, TPT1, NIPSNAP1, PTP4A1, NDUFB10,
PCMTD1, ECH1, AGBL5, KRT15, TPTEP1, EDF1, ATP5PF, RAD9A, PROS1, GSS, NFIX, MTATP6P1, ATN1, MT-ND2, S100A11, THAP3, SMOC1, PLD4, CFAP36, MT-ND6, ARRDC4, ZNF277, DECR1, GOLGA8A, PIAS3,
CYSTM1, ADTRP, TFAP2A, FBXO25, TSG101, PGRMC2, NBR1, BLOC1S1, LDOC1, LRRK1, HHLA1, VAPB, PHLDA2, HSPB1, POM121C, PTPN18, CCNK, MTND2P28, KRT81, DDTL, C2orf76, FAM120B, CHMP2A, HNRNPUL2, PXDN,
SNRPN, PPL, SMNDC1, ATP6V0C, GOLGA8B, EIF4EBP1, MT-ND4, MT-ND5, PRRC2C, FYCO1, OLA1, RPL22, ATP5MJ, CST6, MT-CYB, MT-ND3, CIBAR1, CCDC124, MXI1, NDRG1, COX17, EIF5B, ZNF706, UXS1, SNRPD1,
TPP1, ASNS, ACTA2, CNOT6, NCSTN, RBBP6, RNF181, RP11-468E2.4, ZFC3H1, RAB7A, BICRAL, RPS27L, MT-ND4L, SON, MAPK13, HMGN3, SAMD12, NSUN5P2, RTL8A, SMDT1, FTH1, DCUN1D4, OR7E38P, TAF15, ANAPC16,
SPAG7, PCK2, ZNF33A, PFN2, FKBP1A, RPS17, RAB7B, TGFB1, ZFP36L2, RAB13, AMZ2, MRPL22, SNX1, BNIP3, MRPS21, MT-ND1, GABARAP, SRM, RPL36AL, RPL28, PRR13, SH3BGRL3, TRMT112, NBPF14, MT-CO1

Study: GSE128388
